Organism: Homo sapiens
Source: Enrichr library LINCS L1000 Chem Pert
Set type: genes differentially expressed after treatment with a drug or compound
Resource: https://clue.io/

Up-regulated or higher (23):
AREG, ASNS, CD44, CHAC1, CHRDL1, CRABP1, CREB1, EPAS1, F13A1, FABP4, FHL1, FOSB, GADD45A, IER5, IGF1R, JAG1, NGRN, PHGDH, SLC38A1, TRIB3, TSC22D3, VEGFA, XBP1

Down-regulated or lower (4):
KIF20A, MARCKSL1, STAT1, TIPARP

Set: LJP007 A549 24H-amuvatinib-10
